Organism: Homo sapiens
Source: CM4AI KOLF21J CRISPRi Gene Perturbation Atlas, Harmonizome

Up-regulated genes (246):
A1BG, ABCC12, ABCG8, ABHD1, ACTR3C, ACVRL1, ADAM29, ADRA1A, AGAP2, AKAP3, APOL2, ATG14, ATRX, B2M, BAAT, BHMT2, BRICD5, C11orf86, CABP7, CACNA1G, CAMK2B, CARD14, CARD6, CARMIL1, CASQ1,
CATSPERQ, CC2D2B, CCDC13, CCN3, CCNI2, CD8A, CDC42EP1, CDKN2B, CFAP100, CFB, CHRM1, CISH, CLEC4G, CNGB1, CNR1, COL7A1, CRHR1, CRYBG3, CST1, CTXN2, CUL9, CXCL13, CYP3A4, DDX59, DEFB108B,
DEUP1, DHX58, DNAAF6, DNAAF8, DNAH1, DNAH17, DOK7, DTNBP1, EBF4, EDAR, EPHA3, EPHB3, ERLN, ETFB, F5, FAM135A, FAM209B, FAM222A, FAM229A, FCGR2A, FGD2, FGF16, FLT3, FMO2, FPR2,
FZD2, GABRA1, GALNT15, GALNT9, GASK1B, GDF3, GDF9, GLI2, GLRB, GLYATL3, GOLGA6L4, GOLGA8K, GOLGA8T, GP1BA, GRHL3, GRPR, GSC, GSN, GTSF1, H1-1, H2BC9, HAO2, HECW2, HM13, HNRNPA1L2,
HTRA3, IFNK, IGDCC4, IL12RB1, IL17B, IL1R1, INKA2, ITGAM, JAKMIP1, JAML, KCNIP2, KCNJ11, KGD4, KLHL1, KLHL31, LAMC2, LCP1, LIN7A, LOC112694756, LRAT, LSMEM1, LTBP2, LURAP1L, MAP10, MAP3K6,
MCEMP1, MCF2L, MEI4, MON2, MPZL2, MS4A18, MS4A4A, MUC20, MUC21, NAT2, NFAM1, NHLH2, NOD2, NOP2, NOTCH2NLB, NOTCH2NLR, NOTUM, NRGN, NSD3, NXPE2, OOSP3, OPN1SW, OPTC, OR56A3, OR9Q1,
ORM2, P2RX3, PABPC1L2A, PARP3, PAX7, PCBP3, PCDHB14, PCDHGA1, PLAAT4, PLPP6, PNLDC1, PNPLA5, POTEI, PRKCB, PRRT1B, PRSS36, PSMF1, PSPN, PTGDR, PTPN7, RAE1, RAPSN, RASAL3, RASSF6, RBM44,
REEP1, RGPD3, RHOXF2, RNF183, ROPN1B, RRAD, SAXO5, SCGB1A1, SCN2A, SCTR, SEMA3B, SEMG1, SERPINA10, SERPINB9, SGSH, SIRAL1, SLC25A41, SLC2A3, SLC39A6, SLC52A1, SLC6A12, SLX1A, SMAD4, SMAP1, SMIM41,
SOWAHB, SPAG6, SPATA9, SPINK13, SPMIP9, SPN, SPTBN1, ST8SIA4, STAR, STKLD1, STMND1, STYXL2, SUSD6, TAL2, TBX20, TEF, TELO2, THEM6, TLR3, TM4SF19, TM4SF20, TMEM176A, TMEM200C, TMEM229A, TMEM233,
TMEM82, TP53TG5, TRANK1, TRIM17, TSPAN16, TXNDC8, UBAP2L, UST, VPS35L, VSTM2L, WFDC10A, YEATS4, YES1, YIPF3, YJU2, YPEL4, ZBED6, ZCCHC12, ZNF503, ZNF70, ZPLD1

Silenced gene: RPF1
